Organism: Homo sapiens
Source: CM4AI KOLF21J CRISPRi Gene Perturbation Atlas, Harmonizome

Up-regulated genes (286):
C10orf105, PMCH, APOL5, ZC3H11A, ABRA, GOLGA6L4, TMEM132D, GSG1, ITGAL, OTOR, PPP1R3D, CSPG5, STON2, FOXN4, MYSM1, C3orf80, COL18A1, ACSS1, MIEF2, CIMAP1B, IL5, ANKRD53, HECTD2, HPCAL4, IL21R,
CD53, RCBTB2, PTGDR, CYP3A4, SAMD15, SMPX, FGF17, H3C13, TNFSF18, ATP1A4, HOGA1, TP53INP2, COLEC10, CCR9, ZNF354B, ARMCX4, PCDH8, NAT2, VSTM2A, CYSLTR1, STOML3, CDCP2, PHLPP1, LYZL6, USP26,
TOMM20L, CDC26, C5AR1, FAM187B, KIAA0825, LVRN, GOLGA8K, BICD1, ZNF671, ACY1, ANGPTL3, ME1, ZNF728, ZNF302, ST6GAL1, RNF17, TERF1, GBP6, NKX2-2, TRIM15, MYL10, SLC25A41, RBBP8NL, XTBD1, CXCL14,
BCL2A1, UBQLNL, ROPN1, IRF4, TANC2, ADCYAP1, WASF3, BMP3, KLHL10, MESP1, LHX8, PCDHGA2, TRPC5OS, LHX1, SCG3, BARX2, TNR, LY6L, FAM186A, LOC122526780, LSMEM1, SP4, R3HDML, MAOB, PRSS27,
LY96, PMP2, NDRG1, CACNG3, ZNF608, FAM209A, SFTPB, MRC1, EMC7, SLC22A6, CD177, AGAP2, GCKR, CD19, PURG, RSPH4A, PKIB, SPMAP2L, SLC4A1, LTB, CYP3A43, ZC3HC1, HTRA4, PMPCA, DYRK1B,
OTOF, C1QTNF1, RUNX3, RIPPLY2, STARD9, DRC1, KL, EPSTI1, SUN3, CSAG2, MMP28, OSR2, SLC22A13, NOTO, KCNK5, UROC1, CFAP119, APOH, ASB9, APLNR, IL12A, ANKS4B, P3H2, EME1, CCNP,
GLUD2, HP, TNFAIP6, RNF39, FETUB, HPGDS, ERCC4, ADAM21, ADAM9, SFRP5, KMT2A, LOXL2, OR1L8, HCRT, TMEM171, MAS1, ARL14EPL, SH3TC2, ERH, CCDC177, CLDN5, CLEC4C, DOK5, OXER1, GATA4,
GPR34, CALML6, SLC26A4, TSPAN13, ARMCX6, SLC5A7, ENTPD8, SERPINC1, SNTN, ID1, TMEM88, SOX18, CYP2C19, SPI1, H2BC10, SLCO2A1, CSNK2B, DNAJB13, RGPD4, FAM9B, CFAP141, ASIC1, NPIPB15, LRRC3, CTRL,
H4C12, SETD5, GPR17, FYB1, MFAP5, UBL5, TNFSF4, LMNTD2, LCN12, CDH18, NR1H4, TOP3A, ZSCAN25, CD79A, MAP10, RASAL3, BTBD19, WNT9B, PHF13, PIWIL1, HIGD1C, EIF4E1B, MAPK11, AP1S3, PPEF2,
OTOA, VWA3B, VPS18, CLXN, TDRD10, DDRGK1, ROMO1, IDI2, PARP15, LRRC43, ZNF98, PDF, CXCL11, LOC124909439, ITGB5, CLCNKA, DERA, TAS2R1, AKAP12, ZNRF2, GAL3ST2, POP1, FGR, MID2, SLC17A8,
NTRK1, LY6G6D, CADM4, ATP6V0D1, F2, SCARA5, AKAP3, MAGEA4, PCF11, PNLIPRP1, SCRT2, ZFAND2A, XK, CRTC1, ACOX2, NEDD1, MSR1, KCNT1, KIF14, POU5F2, CPSF4L, ZNF610, SLC12A3, GSTM5, PCGF3,
ERN1, DLL4, SULT1A4, ZNF618, ABCG5, F13B, UTP14A, KGD4, ECHS1, SERPINB8, BCAS1

Silenced gene: MEGF6
